# Cell-essential genes from a targeted transcription factor screen in BxPC-3

Organism: Homo sapiens
Source: BioGRID ORCS
Library: CRISPRn Targeted Transcription Factor Domain Library (Vakoc, 2018) (CRISPRn, knockout, Cas9)
Format: Pool, negative selection
Genes scored: 1427
Analysis: Log2 Fold Change (L2FC)
Hit criterion: Score.1 (CRISPR Score (CS)) < -1.5
Study: Tarumoto Y (2018), PMID 29526696

this is not a genome-wide screen; the authors screened a targeted transcription factor domain library in AML versus non-AML cells

Hits (81):
- TTF1 (transcription termination factor 1): CRISPR Score (CS) -9.25
- MYC (MYC proto-oncogene, bHLH transcription factor): CRISPR Score (CS) -7.32
- ZZZ3 (zinc finger ZZ-type containing 3): CRISPR Score (CS) -6.5
- YY1 (YY1 transcription factor): CRISPR Score (CS) -6.06
- MAX (MYC associated transcriptional regulator X): CRISPR Score (CS) -5.96
- KLF5 (KLF transcription factor 5): CRISPR Score (CS) -5.8
- GABPA (GA binding protein transcription factor subunit alpha): CRISPR Score (CS) -5.56
- ZPR1 (ZPR1 zinc finger): CRISPR Score (CS) -5.44
- CDC5L (cell division cycle 5 like): CRISPR Score (CS) -5.29
- HINFP (histone H4 transcription factor): CRISPR Score (CS) -5.11
- THAP12 (THAP domain containing 12): CRISPR Score (CS) -4.8
- ZNF207 (zinc finger protein 207): CRISPR Score (CS) -4.74
- JUNB (JunB proto-oncogene, AP-1 transcription factor subunit): CRISPR Score (CS) -4.72
- ZNF335 (zinc finger protein 335): CRISPR Score (CS) -4.67
- NRF1 (nuclear respiratory factor 1): CRISPR Score (CS) -4.51
- CTCF (CCCTC-binding factor): CRISPR Score (CS) -4.48
- TERF2 (telomeric repeat binding factor 2): CRISPR Score (CS) -4.47
- THAP1 (THAP domain containing 1): CRISPR Score (CS) -4.15
- SMARCE1 (SWI/SNF related BAF chromatin remodeling complex subunit E1): CRISPR Score (CS) -4.08
- ZNF143 (zinc finger protein 143): CRISPR Score (CS) -3.88
- TP63 (tumor protein p63): CRISPR Score (CS) -3.73
- NFYA (nuclear transcription factor Y subunit alpha): CRISPR Score (CS) -3.61
- TFDP1 (transcription factor Dp-1): CRISPR Score (CS) -3.58
- SNAPC4 (small nuclear RNA activating complex polypeptide 4): CRISPR Score (CS) -3.49
- SRF (serum response factor): CRISPR Score (CS) -3.45
- ZNF407 (zinc finger protein 407): CRISPR Score (CS) -3.35
- MYBL2 (MYB proto-oncogene like 2): CRISPR Score (CS) -3.34
- TOX4 (TOX high mobility group box family member 4): CRISPR Score (CS) -3.01
- ZBTB7A (zinc finger and BTB domain containing 7A): CRISPR Score (CS) -2.96
- FOSL1 (FOS like 1, AP-1 transcription factor subunit): CRISPR Score (CS) -2.92
- NFYB (nuclear transcription factor Y subunit beta): CRISPR Score (CS) -2.84
- CEBPZ (CCAAT enhancer binding protein zeta): CRISPR Score (CS) -2.76
- TFAP4 (transcription factor AP-4): CRISPR Score (CS) -2.67
- ZBTB11 (zinc finger and BTB domain containing 11): CRISPR Score (CS) -2.62
- ID1 (inhibitor of DNA binding 1): CRISPR Score (CS) -2.56
- ZFP36L1 (ZFP36 like 1 zinc finger CCCH-type): CRISPR Score (CS) -2.55
- UBTF (upstream binding transcription factor): CRISPR Score (CS) -2.46
- RCOR1 (REST corepressor 1): CRISPR Score (CS) -2.4
- FOXD1 (forkhead box D1): CRISPR Score (CS) -2.39
- MEF2D (myocyte enhancer factor 2D): CRISPR Score (CS) -2.27
- FOXM1 (forkhead box M1): CRISPR Score (CS) -2.23
- ZBTB45 (zinc finger and BTB domain containing 45): CRISPR Score (CS) -2.18
- CERS4 (ceramide synthase 4): CRISPR Score (CS) -2.16
- ZNF205 (zinc finger protein 205): CRISPR Score (CS) -2.12
- ZXDC (ZXD family zinc finger C): CRISPR Score (CS) -2.08
- NFYC (nuclear transcription factor Y subunit gamma): CRISPR Score (CS) -2.06
- ZNF497 (zinc finger protein 497): CRISPR Score (CS) -2.06
- NHLH2 (nescient helix-loop-helix 2): CRISPR Score (CS) -2.05
- TCF21 (transcription factor 21): CRISPR Score (CS) -2.01
- FOXD4L1 (forkhead box D4 like 1): CRISPR Score (CS) -1.99
- GATA5 (GATA binding protein 5): CRISPR Score (CS) -1.98
- ZNF70 (zinc finger protein 70): CRISPR Score (CS) -1.97
- ZBTB17 (zinc finger and BTB domain containing 17): CRISPR Score (CS) -1.96
- SIX5 (SIX homeobox 5): CRISPR Score (CS) -1.96
- HMGXB3 (HMG-box containing 3): CRISPR Score (CS) -1.95
- GRHL2 (grainyhead like transcription factor 2): CRISPR Score (CS) -1.94
- GLIS1 (GLIS family zinc finger 1): CRISPR Score (CS) -1.94
- HOXA11 (homeobox A11): CRISPR Score (CS) -1.91
- HOXC6 (homeobox C6): CRISPR Score (CS) -1.91
- KLF16 (KLF transcription factor 16): CRISPR Score (CS) -1.89
- ZFAT (zinc finger and AT-hook domain containing): CRISPR Score (CS) -1.87
- YBX1 (Y-box binding protein 1): CRISPR Score (CS) -1.85
- PITX3 (paired like homeodomain 3): CRISPR Score (CS) -1.81
- NEUROD6 (neuronal differentiation 6): CRISPR Score (CS) -1.8
- HOXB1 (homeobox B1): CRISPR Score (CS) -1.8
- TCF15 (transcription factor 15): CRISPR Score (CS) -1.78
- ZNF169 (zinc finger protein 169): CRISPR Score (CS) -1.78
- HMGB1 (high mobility group box 1): CRISPR Score (CS) -1.78
- GLI1 (GLI family zinc finger 1): CRISPR Score (CS) -1.78
- EGR1 (early growth response 1): CRISPR Score (CS) -1.73
- TERF1 (telomeric repeat binding factor 1): CRISPR Score (CS) -1.69
- ARID1A (AT-rich interaction domain 1A): CRISPR Score (CS) -1.67
- KLF15 (KLF transcription factor 15): CRISPR Score (CS) -1.66
- SP1 (Sp1 transcription factor): CRISPR Score (CS) -1.65
- IRX6 (iroquois homeobox 6): CRISPR Score (CS) -1.63
- FOXD4L5 (forkhead box D4 like 5): CRISPR Score (CS) -1.61
- TFAM (transcription factor A, mitochondrial): CRISPR Score (CS) -1.6
- ATF1 (activating transcription factor 1): CRISPR Score (CS) -1.59
- ESRRG (estrogen related receptor gamma): CRISPR Score (CS) -1.56
- ZNF648 (zinc finger protein 648): CRISPR Score (CS) -1.55
- GTF3A (general transcription factor IIIA): CRISPR Score (CS) -1.53

Cells: BxPC-3 (Pancreatic Adenocarcinoma Cell Line)
Setup: Timecourse, 12 Doublings
Phenotype: cell proliferation
